# CALM2

Organism: Homo sapiens
Source: Harmonizome dataset CM4AI KOLF21J CRISPRi Gene Perturbation Atlas
Set type: gene perturbation
Association: gene-gene perturbation associations by differential expression of gene A following perturbation of gene B
Measurement: gene expression by RNA-seq

calmodulin 2 (phosphorylase kinase, delta). This gene is a member of the calmodulin gene family. There are three distinct calmodulin genes dispersed throughout the genome that encode the identical protein, but differ at the nucleotide level. Calmodulin is a calcium binding protein that plays a role in signaling pathways, cell cycle progression and proliferation. Several infants with severe forms of long-QT syndrome (LQTS) who displayed life-threatening ventricular arrhythmias together with delayed neurodevelopment and epilepsy were found to have mutations in either this gene or another member of the calmodulin gene family (PMID:23388215). Mutations in this gene have also been identified in patients with less severe forms of LQTS (PMID:24917665), while mutations in another calmodulin gene family member have been associated with catecholaminergic polymorphic ventricular tachycardia (CPVT)(PMID:23040497), a rare disorder thought to be the cause of a significant fraction of sudden cardiac deaths in young individuals. Pseudogenes of this gene are found on chromosomes 10, 13, and 17. Alternative splicing results in multiple transcript variants encoding different isoforms. [provided by RefSeq, Mar 2015] (NCBI Entrez Gene Database, 805)

Increased expression (248):
AMDHD1, CYP2F1, CNTFR, MTMR11, LRRK2, ADRB3, TTC16, FRG2C, DNAAF1, FAM43B, PHYHIPL, ZNF98, RPL3L, BAAT, PIK3C2G, PSORS1C1, HIC1, PTAFR, C11orf91, CD6, DUSP8, NOX3, OTOP2, KLK5, ADRA2A,
DEPP1, SLC49A3, OLFM4, TUBB8, ZNF593OS, GPR20, MYOM2, FAM240C, SPMIP11, MS4A4E, HBA1, ALOX15, PRICKLE4, NANOS3, FGL2, MILR1, BHLHE22, TM4SF20, OR10A4, C8orf48, H3C13, TRIM77, TCAF2, SPRR1B, FAM216B,
ATOH1, ACOT12, LGALS2, TSHZ1, CHRNB4, SPACA5, THEMIS, SPINK13, NPIPA8, OTUD6A, PTGFR, CA9, LOC124906892, OCSTAMP, SLC35D3, KYNU, OC90, SSTR5, SLC6A5, ALX4, IMPG2, HNF1A, SAMD15, GJD2, MYOC,
PDE1B, GZMM, TPTE, FCMR, DOK2, CCN5, RAG1, ASB11, GNGT2, SRGN, SPRR2F, CBLIF, H3-5, MYEOV, BHLHA9, CYP3A4, CATSPER3, CFAP107, CFHR3, HLX, UBE2L5, ZACN, MUCL3, PDE6A, NAPSA,
TBX20, ELAVL4, H1-8, C3orf80, CFAP157, CFAP206, VIT, PCDHB11, PCDHB13, PRB4, OASL, SLC6A4, CEBPE, PLET1, FAM177B, SPINK9, CREG1, CLEC4D, MAMLD1, EMP1, WNT7B, ALOXE3, CCL19, HOXD3, ADAM7,
CST1, POF1B, TNR, THTPA, CPSF4L, CCDC175, NOX1, CDHR5, RARB, TBC1D10C, PPP1R14C, CYP26B1, TSPAN16, C11orf42, SERPINB8, KCNA7, HLA-DMB, LAMB4, CCNA1, ADAM12, LRRN4, SMPD3, NYX, CLEC1B, P2RX3,
PLA1A, CATIP, EPGN, CHIT1, CTXN2, ANKRD53, PRSS33, OR8B8, SLC17A6, DRC7, EDN1, IL17REL, LPO, IL12A, FIGLA, CHRDL2, LST1, PRSS55, FOXG1, OR11G2, TGM7, FZD1, TAS2R41, PLGLB1, WFDC10A,
CD226, OR6X1, SPDEF, TGM6, GRAP2, RTN4RL1, KCNK3, ROM1, EVPL, PCDHGB1, A3GALT2, TRPM2, ZNF366, STAP1, SLC16A8, SIAH3, MTIF3, POLR3H, SEC14L1, CCDC85A, GON7, SYDE1, SMIM15, SRPRB, SCAMP4,
INHBC, APOBEC3H, TGM2, LYPD6B, SEC24D, CYP3A5, ZFHX3, MICOS13, TSC22D4, GTF3A, FANCI, BTN2A1, YARS2, LPAR5, GRIN3A, LARP4, RFK, LRFN1, THOC3, ANKRD10, MOCS2, RMND5B, USP6NL, ZFPL1, MAP3K8,
CHCHD5, MDP1, UGCG, IQCC, KCTD11, MYH2, MICAL2, SCAMP3, ABCA7, STIMATE, MRRF, CCDC24, ZMYM2, POLR3G, BEND7, USP7, RBBP6, HDGFL3, INO80D, FAM124B, SH2D4A, SYF2, C9orf85

Decreased expression (113):
CALM2, TNC, TCIRG1, ZMYND12, HSD17B1, IL4I1, MXRA5, TMEM121B, KCNT1, REM2, UTS2, PROM2, C5orf46, LANCL3, CDCP2, TMX2, CD177, CAPS, TNS1, ODAPH, GUCA1B, OVGP1, C17orf114, GATA1, CFAP74,
PROZ, FMO1, GNLY, ACTG2, CXCR2, ZCCHC12, SVOP, PSKH2, SLC29A2, TTLL10, CD27, TIGD3, PFN4, PDHA1, DNAJB13, LCORL, SETD7, SIRT3, MAPK8IP1, GNPNAT1, CAPRIN1, AP1B1, MAP3K4, D2HGDH, DAB2IP,
RRP15, EFHB, DHODH, ODAD1, SNAP91, YY1AP1, TGFBRAP1, CIB1, TOX3, RABEP2, CEP76, HMGCL, DAPK2, PRIMA1, TMEM39B, STX19, CMC1, GLIS2, NDUFA13, ADAM8, FOXL2, ALDH1A1, NDUFB7, ENPEP, NDUFAF6,
IGSF9, GALT, THEM6, EFEMP2, RPGRIP1, C19orf84, BST1, DHX34, SF3B2, TARBP2, NAF1, ZNF780A, AARSD1, ZMYM3, BACE1, MDM4, RNPEPL1, RPS15, NDUFA3, STK26, NEK9, MAN2B2, JPT2, MAP2K3, SRPK1,
SSBP1, CUL3, PIGK, ZNF878, HHAT, ZIC5, DUSP16, PTPN2, ZNF546, KATNB1, ZNF414, TCP10L, TIMM9
